Organism: Homo sapiens
Source: Harmonizome dataset LINCS L1000 CMAP CRISPR Knockout Consensus Signatures
Set type: gene perturbation
Association: gene-gene associations by differential expression of gene A following perturbation of gene B
Measurement: gene expression by L1000 assay

Increased expression (250):
INHBA, ACOT9, SIRT3, NUSAP1, BHLHE41, SAT1, PCNA, ZBTB18, TNFAIP3, CLEC11A, BIK, CHI3L1, CD9, GOLT1B, PGGHG, BTF3P11, COMP, ATF3, POLR1D, SYBU, SLC31A2, LAMC2, YBX3, TFDP2, CKS2,
FIS1, SORL1, SLC25A14, MLF1, CDK5R1, TASP1, BPHL, HSPA1A, PRPS2, SLC1A1, TM4SF1, ASNS, ZNF331, EEF1D, MSLN, SQLE, FAM111A, BANF1, PPP2R3C, CCN3, FXYD2, NRIP3, TFRC, ITGBL1, SHTN1,
TBC1D31, SMCO4, ACAN, LTBP2, STEAP1, MME, CXCL8, GGH, SH3TC1, TXNDC9, TBL1XR1, SMYD2, DMAC2L, GRB7, CCNB1IP1, PLAUR, ZMYM2, BGN, RGCC, ORC4, TBC1D15, AEBP1, UFD1, AZIN1, SOD2,
KRT7, SNRPB, CTNNAL1, RGS1, SULF1, GNPTAB, DSTN, PRPF4, SIGLEC15, CCDC28A, DYRK3, H1-10, SLC25A46, TAGLN2, RXYLT1, NHS, MAPKAPK5-AS1, BUD31, H2AC6, SUGCT, TEX10, NTAQ1, HSD11B1, G0S2, R3HDM4,
PUF60, GPX1, MAT2B, COX7A2L, RGS10, POLE3, H2AZ2, GLUL, HMGA1, PSPH, AREG, ESD, CD151, OLA1, RB1, TNFAIP6, MMP1, PLGRKT, MBOAT7, RIN2, RBM34, OLR1, RWDD2A, TIGAR, SELENOT,
PNPLA2, SLC25A6, PHYH, MNDA, OAZ1, YPEL5, COQ8A, SPR, TMEM38B, RFC4, HSPBAP1, ZNF430, SIRT5, LPXN, ADK, TAPBP, LEF1, CYP27B1, SNHG32, COL10A1, SLC31A1, PRDX3, E2F2, ALDH5A1, C2CD2,
BIRC2, ATOX1, SKIC8, BBLN, VAMP8, PDCD10, UBE2E3, CLEC4A, MAGEB2, COPE, PPP6C, MTRF1, SMS, CPSF1, GTF3A, ARPC1B, HPRT1, UGP2, CEMIP, USP15, HSPH1, OSER1, RAB32, ATP8B1, TYMS,
MRPS16, MRPS31, AKIRIN1, ACP1, FXR1, EIF3H, WASHC3, ZNHIT1, TFB2M, MPP1, IFT20, RFC3, CSF3R, SCN3A, TMEM131L, TXNL1, HDHD3, CLDN10, SEPTIN6, DNTT, SORBS2, PDLIM4, CD58, MMP12, DAZAP2,
RAB13, MRPS15, CD81, RCBTB2, NUDT11, OPLAH, WDR45, TIMP1, GPX4, MZB1, SLC38A2, TALDO1, UBE2V1, GADD45B, FOXC1, CCT6B, NKX3-1, NINJ2, AQP9, DDA1, CRIPT, CST2, IPO13, NDUFAF1, DEPTOR,
MTCH2, MGMT, CAPG, DHCR24, PAN2, BAG2, VEGFA, KLHL7, ZBTB16, PON2, FAAH, CDC37L1, SLC22A4, ASS1, TNFSF13, AMDHD2, RNF139, CXCL13, GRN, ZFAND1, NT5C2, DDR2, BBIP1, CDC14B, PTN

Decreased expression (249):
MEF2C, CXCL14, HPGD, SELENOP, GJA1, FABP4, CD36, TFF1, HOPX, TSPAN13, TGFBR3, CLEC2B, SCGB2A2, PLA2G2A, CASP10, PBX1, MGLL, COL4A5, CEACAM6, COLEC12, ACKR3, CPE, RCAN2, SCGB1D2, AKR1B10,
AGR2, CXCL12, STK10, GPC3, LGALS13, SPARCL1, PDGFD, A2M, ADH1B, TFF3, GSTM3, SPINK2, IGFBP4, ABCA8, CLCA1, GCNT3, HSPB8, CEACAM1, SUB1, RHOBTB3, BCHE, DNAJA3, TENT5A, TPBG, FCGBP,
FAM3C, TLCD3A, FXYD3, MARCKS, CA12, FRZB, S100P, CLCA4, AQP3, PMP22, RGS5, MFAP2, RNASE1, PTGIS, XIC, LCP1, NID1, TMEM45A, GBP1, DCLK1, F2RL1, ACTG2, COL4A6, AQP1, BEX1,
CRABP2, SYNM, SPRY1, GPX3, PTGER4, DEFA5, RGL1, CD93, SFRP1, SCUBE2, OLFML3, PLAGL1, GPR171, DYNLL1, IKZF1, CNN3, MLPH, OLFM4, CD40, UGT2B17, HS2ST1, PPP1R3C, EGFL6, KANK1, CHMP4A,
GIMAP4, IFI27, MTCL1, P2RY14, LPCAT1, LAMB1, TMEM47, DDX60, MX1, SPINK4, HSD17B2, ADGRG6, DLK1, TDO2, MFAP4, FBN1, ADORA2B, IGF1, LAMA4, ABLIM1, PDZRN3, KANK2, S100A4, EDNRB, PLIN2,
KCNJ2, INAVA, FABP7, DKK1, MPZL2, ADGRG2, SNAP25, SERPINB9, MECOM, OLFM1, EFNB2, FMO1, APOD, TFPI, ACSL5, NOVA1, TSPAN7, NDNF, ST6GALNAC2, IRAG2, SPINK5, SLC2A10, BTBD3, CEACAM5, PLTP,
ADCY9, MX2, AKR1C3, PIP5K1B, PTGER2, PLXNC1, FGFR3, SPTBN1, TNNC1, CDH11, MYOF, VWF, FMOD, CHST15, TENT4A, MYBPC1, CTSG, ITGB5, IFI44L, HOXB7, ENPEP, DUOX2, GPX2, ANXA6, PCSK1,
FLRT2, DHRS2, ADAM19, TGFBR2, MLEC, ADGRL2, HERC6, ALDH3A2, ETS2, IGF2BP3, AHNAK, TCN1, KRT20, LYVE1, PROM1, MMRN1, GAS7, DHRS9, VCL, GIMAP6, UXT, ALDH9A1, ACTC1, CX3CR1, PEG3,
ALDH1A2, STUB1, DNASE1L3, RBPMS, CAV1, DMBT1, SLC39A8, SLC2A1, ITIH5, CHP2, SLC27A2, TTN, KRT1, GRIA2, GZMA, TICAM1, GALC, LYPD3, SERPINE2, MEOX2, L1TD1, IFI6, PDGFRA, TBC1D9, CCL8,
IL6ST, LGALS4, CDH17, GATA6, AMPD1, EZR, ADRA2A, KDR, NSF, FAM30A, COL15A1, SLC6A8, ATP10B, PTCH1, TSPAN3, MUC2, TPD52, TWIST1, MSX1, TMED5, GPR37, SUCO, LDB2, RPS6KA5

Gene list: SCN4A
sodium channel, voltage gated, type IV alpha subunit. Voltage-gated sodium channels are transmembrane glycoprotein complexes composed of a large alpha subunit with 24 transmembrane domains and one or more regulatory beta subunits. They are responsible for the generation and propagation of action potentials in neurons and muscle. This gene encodes one member of the sodium channel alpha subunit gene family. It is expressed in skeletal muscle, and mutations in this gene have been linked to several myotonia and periodic paralysis disorders. [provided by RefSeq, Jul 2008] (NCBI Entrez Gene Database, 6329)
Link: https://ncbi.nlm.nih.gov/gene/6329
